Silenced gene: LPP
Species: Homo sapiens
Database: CM4AI KOLF21J CRISPRi Gene Perturbation Atlas, Harmonizome

Up-regulated genes (205):
A3GALT2, ABHD1, ACBD4, ACER1, ADARB1, ADGRG1, ADGRG7, AGT, ALX4, AMIGO3, AOC3, ARHGAP15, ARHGAP36, ARHGEF17, ARMH2, ASCL3, ATPAF2, BTBD16, C20orf204, C4orf50, C5AR2, C6, C7orf57, C8orf89, CALHM3,
CALHM4, CCDC187, CCL17, CCR6, CCR9, CD22, CD28, CD46, CELA3B, CELF3, CEMP1, CFAP97D2, CFH, CHAT, CIAPIN1, CLCA1, CNIH1, CNTN6, CRTAM, CSAG2, CSF2, CSNK1E, CSNK2A3, CST4, CSTA,
CTSF, CXCR2, CYP1A2, CYP3A43, DCAF16, DES, DNASE1L2, DPM1, DYNAP, EDAR, EEF1E1, ENPP6, ETV3L, EZHIP, F2, FAM110B, FANCB, FBXO7, FER1L5, FGL2, FNDC8, FOXP2, FPR2, GABRD, GALP,
GALR3, GCOM1, GMFG, GOLGA8K, GPD1, GTPBP4, H1-6, HCRT, ICAM2, IFNE, IL12A, IL12B, IL18RAP, IRF5, IRGC, ITGA10, ITPRID1, KANK4, KCNA7, KCNH8, KCNJ15, KCNK7, KIF2B, KLF15, KRABD1,
LAMP5, LCP2, LOX, LRRC25, LRRC31, LRRIQ4, LTK, LY6G6C, LY86, MARCHF8, MARK1, MBP, MDFIC2, MFAP4, MGARP, MPIG6B, MPP4, MRPL14, MS4A12, MYCBP2, MYH13, MYO1E, MYZAP, NFAM1, NPR3,
NUTM2D, OC90, OPALIN, OR14J1, OR2A7, OR2J3, OR56B4, OTC, OTOF, PAEP, PAX2, PCP2, PHF24, PIGG, PLEKHG7, PMP22, PNLIPRP2, PNLIPRP3, POLR2A, POU4F3, PROB1, PRR15L, PRR35, PRSS57, PTPRH,
PVALEF, RASGEF1B, REN, RNF113B, ROPN1L, SEL1L2, SERPINA5, SIGLEC16, SIRT2, SLC11A1, SLC14A2, SLC30A4, SLC39A5, SLC45A2, SLC46A2, SLITRK6, SPINK6, SPMIP10, SRGN, SRPK1, SSTR5, SUV39H1, SYDE1, TCAF2, TCHH,
TECTB, TEX13C, TGFBRAP1, TGM1, THSD1, TMEM236, TMEM272, TMEM68, TMEM87A, TNFSF15, TOPAZ1, TPPP3, TREML1, TRIO, TRPA1, TRPM1, TRPM8, TRPV3, TSGA10IP, TYROBP, UBAP2L, UROC1, VWA2, WFDC9, ZCCHC12,
ZFHX3, ZKSCAN5, ZNF165, ZNF541, ZNF705A
